Organism: Homo sapiens
Source: Harmonizome dataset Tahoe Therapeutics Tahoe 100M Perturbation Atlas
Set type: drug perturbation
Association: gene-drug perturbation associations by differential expression of gene following drug perturbation
Measurement: gene expression by RNA-seq

Increased expression (100):
SOD2, MYH9, TRIO, HSP90AB1, FNDC3B, NAMPT, EEF1A1, NAV2, FN1, ZNF292, OGA, GBE1, ITGB1, STAT1, VEGFA, RB1CC1, MYOF, ELL2, SPARC, SPTBN1, MSN, PDE10A, DCBLD2, HIF1A, ANLN,
ARRDC3, SPAG9, NPM1, TENT5A, CENPF, TNIP1, HUWE1, DST, TOP2A, RTN4, USP9X, UBC, PRELID2, MKI67, FNIP1, MXI1, HELZ, CADM1, IGFN1, APLP2, HNRNPA2B1, JMJD1C, GOLGA4, UBA6, EEF2,
PABPC1, LDHA, RBM39, APP, DIAPH3, SDC4, CSDE1, SBF2, PGK1, B2M, PLOD2, KIF4A, CCNL1, CKAP5, ENO1, LCORL, P4HA1, PRKDC, TUBB, QKI, CEP250, SERPINE1, NT5C2, LAMP2, PTPRJ,
RPS4X, FLNB, NUCKS1, PCBP2, CDK19, RPL3, UGCG, KDM3A, FLNA, ICAM1, FHIP1A, YWHAE, HNRNPU, DSCAM, TPX2, CTNNB1, HNRNPA1, FOXO3, BCLAF1, NEK7, YBX1, CORO1C, FRMD5, PHLDB2, DENND5A

Decreased expression (100):
- VIM (vimentin)
- IGFBP3 (insulin like growth factor binding protein 3)
- GLIS3 (GLIS family zinc finger 3)
- AKAP12 (A-kinase anchoring protein 12)
- HMGA2 (high mobility group AT-hook 2)
- IQCJ-SCHIP1 (IQCJ-SCHIP1 readthrough)
- IER3 (immediate early response 3)
- HLA-B (major histocompatibility complex, class I, B)
- ZMYND8 (zinc finger MYND-type containing 8)
- FTH1 (ferritin heavy chain 1)
- BICC1 (BicC family RNA binding protein 1)
- PAPPA (pappalysin 1)
- MARCKS (myristoylated alanine rich protein kinase C substrate)
- EGR1 (early growth response 1)
- FTL (ferritin light chain)
- EGFR (epidermal growth factor receptor)
- AGAP1 (ArfGAP with GTPase domain, ankyrin repeat and PH domain 1)
- BTG1 (BTG anti-proliferation factor 1)
- HLA-A (major histocompatibility complex, class I, A)
- TPT1 (tumor protein, translationally-controlled 1)
- CTSD (cathepsin D)
- RAI14 (retinoic acid induced 14)
- CDH13 (cadherin 13)
- LOX (lysyl oxidase)
- PHLDA1 (pleckstrin homology like domain family A member 1)
- CLMP (CXADR like cell adhesion molecule)
- SAMD3 (sterile alpha motif domain containing 3)
- PLIN2 (perilipin 2)
- SLC38A1 (solute carrier family 38 member 1)
- INHBA (inhibin subunit beta A)
- NDRG1 (N-myc downstream regulated 1)
- ARL4C (ARF like GTPase 4C)
- ZSWIM6 (zinc finger SWIM-type containing 6)
- ITGA3 (integrin subunit alpha 3)
- GAPDH (glyceraldehyde-3-phosphate dehydrogenase)
- SOX5 (SRY-box transcription factor 5)
- STC1 (stanniocalcin 1)
- TMEM132D (transmembrane protein 132D)
- RND3 (Rho family GTPase 3)
- SFRP1 (secreted frizzled related protein 1)
- TGFBI (transforming growth factor beta induced)
- ABCA1 (ATP binding cassette subfamily A member 1)
- INTS6 (integrator complex subunit 6)
- PALM2AKAP2 (PALM2 and AKAP2 fusion)
- RPL35A (ribosomal protein L35a)
- SOX4 (SRY-box transcription factor 4)
- SEMA5A (semaphorin 5A)
- ARFGAP3 (ARF GTPase activating protein 3)
- ADAM12 (ADAM metallopeptidase domain 12)
- MAGI2 (membrane associated guanylate kinase, WW and PDZ domain containing 2)
- TCEAL9 (transcription elongation factor A like 9)
- FRMD4A (FERM domain containing 4A)
- IFITM3 (interferon induced transmembrane protein 3)
- COL6A3 (collagen type VI alpha 3 chain)
- GNB1 (G protein subunit beta 1)
- CTSB (cathepsin B)
- CP (ceruloplasmin)
- CAVIN1 (caveolae associated protein 1)
- PNRC1 (proline rich nuclear receptor coactivator 1)
- VDAC1 (voltage dependent anion channel 1)
- ZBTB38 (zinc finger and BTB domain containing 38)
- TBCA (tubulin folding cofactor A)
- DIAPH2 (diaphanous related formin 2)
- COL6A1 (collagen type VI alpha 1 chain)
- GPC6 (glypican 6)
- PRKG1 (protein kinase cGMP-dependent 1)
- GDF15 (growth differentiation factor 15)
- GNAS (GNAS complex locus)
- EFNA5 (ephrin A5)
- IRF2BP2 (interferon regulatory factor 2 binding protein 2)
- PALLD (palladin, cytoskeletal associated protein)
- IFIT3 (interferon induced protein with tetratricopeptide repeats 3)
- ARHGAP22 (Rho GTPase activating protein 22)
- SCD (stearoyl-CoA desaturase)
- VCAN (versican)
- LOC102724023 (glutamine amidotransferase class 1 domain containing 3B)
- TENM2 (teneurin transmembrane protein 2)
- SCARB1 (scavenger receptor class B member 1)
- LHFPL2 (LHFPL tetraspan subfamily member 2)
- ERGIC1 (endoplasmic reticulum-golgi intermediate compartment 1)
- NTN4 (netrin 4)
- GRIN2A (glutamate ionotropic receptor NMDA type subunit 2A)
- ASPH (aspartate beta-hydroxylase)
- TMSB10 (thymosin beta 10)
- BMPR2 (bone morphogenetic protein receptor type 2)
- FOXP1 (forkhead box P1)
- LSAMP (limbic system associated membrane protein)
- ZCCHC7 (zinc finger CCHC-type containing 7)
- STXBP5 (syntaxin binding protein 5)
- NRN1 (neuritin 1)
- SLC4A7 (solute carrier family 4 member 7)
- WFDC10B (WAP four-disulfide core domain 10B)
- FRMPD4 (FERM and PDZ domain containing 4)
- TCEAL4 (transcription elongation factor A like 4)
- NT5E (5'-nucleotidase ecto)
- DNER (delta/notch like EGF repeat containing)
- TMEM158 (transmembrane protein 158)
- ZFHX3 (zinc finger homeobox 3)
- HLA-E (major histocompatibility complex, class I, E)
- DENND2A (DENN domain containing 2A)

Set: Fenofibrate_SNU-423
Fenofibrate perturbation in SNU-423 cell line (Tahoe Therapeutics)
